Set: Pitavastatin (Calcium)_NCI-H1792
Species: Homo sapiens
Database: Harmonizome dataset Tahoe Therapeutics Tahoe 100M Perturbation Atlas
Description: Pitavastatin (Calcium) perturbation in NCI-H1792 cell line (Tahoe Therapeutics)
Set type: drug perturbation
Association: gene-drug perturbation associations by differential expression of gene following drug perturbation
Measurement: gene expression by RNA-seq

Increased expression (100):
GRB10, HSPA5, ELL2, SPAG9, LHFPL2, KDM3A, AKAP12, ABTB2, SDK1, NAMPT, KLF7, KLF6, LRRFIP1, SOD2, ATP13A3, FNDC3B, TRIO, GPAT3, RASSF8, ITGA2, LRRFIP2, ANXA1, CREB5, PSD3, PELI1,
AHNAK, ANXA2, RPS6KA3, UBE2H, WAC, FAM13A, USP3, RAP1B, GPRC5A, OGA, ABI1, EZR, CXCL8, KMT2C, UBR5, SMAD3, CAMK1D, RAB1A, DNAJC1, RBM39, YWHAZ, STC1, RAI14, ITGB1, PJA2,
SNX9, ZFAND3, ZEB2, ATP2B4, SIK3, NPEPPS, MARCHF6, ARHGAP5, PPP3R1, PALM2AKAP2, EXT1, SAMD4A, HIF1A, SCD, CCNY, PTK2, OXSR1, SUN1, HIVEP2, MYO1E, RUNX2, ITCH, B4GALT5, AGFG1, FAM107B,
PICALM, NPC1, MAP4, APP, RHOA, CTNND1, EREG, ERO1A, EPS8, ARHGEF12, AMPD3, AKAP13, RICTOR, ACTR3, RASA2, CDC73, UBE2E2, MAPK8, OSBPL9, PSMD14, SLC5A3, DYRK1A, SEC23A, USP12, SMURF1

Decreased expression (100):
- PDE4D (phosphodiesterase 4D)
- IGFBP3 (insulin like growth factor binding protein 3)
- DPYD (dihydropyrimidine dehydrogenase)
- VIM (vimentin)
- GPC6 (glypican 6)
- GAPDH (glyceraldehyde-3-phosphate dehydrogenase)
- PHLDA1 (pleckstrin homology like domain family A member 1)
- HMGA2 (high mobility group AT-hook 2)
- EGR1 (early growth response 1)
- FN1 (fibronectin 1)
- SERPINE1 (serpin family E member 1)
- P4HB (prolyl 4-hydroxylase subunit beta)
- LOX (lysyl oxidase)
- EFNA5 (ephrin A5)
- EHBP1 (EH domain binding protein 1)
- MAML2 (mastermind like transcriptional coactivator 2)
- ITPR1 (inositol 1,4,5-trisphosphate receptor type 1)
- CDH13 (cadherin 13)
- NRG1 (neuregulin 1)
- MSRB3 (methionine sulfoxide reductase B3)
- NRP1 (neuropilin 1)
- RAD51B (RAD51 paralog B)
- SYT1 (synaptotagmin 1)
- EDIL3 (EGF like and discoidin domains 3)
- MECOM (MDS1 and EVI1 complex locus)
- LIMCH1 (LIM and calponin homology domains 1)
- ANKRD28 (ankyrin repeat domain 28)
- USP34 (ubiquitin specific peptidase 34)
- IMMP2L (inner mitochondrial membrane peptidase subunit 2)
- MAML3 (mastermind like transcriptional coactivator 3)
- EXOC4 (exocyst complex component 4)
- ZFP36L1 (ZFP36 like 1 zinc finger CCCH-type)
- GRIK5 (glutamate ionotropic receptor kainate type subunit 5)
- ANTXR1 (ANTXR cell adhesion molecule 1)
- AGAP1 (ArfGAP with GTPase domain, ankyrin repeat and PH domain 1)
- ANTXR2 (ANTXR cell adhesion molecule 2)
- FTH1 (ferritin heavy chain 1)
- MAGI2 (membrane associated guanylate kinase, WW and PDZ domain containing 2)
- POTEF (POTE ankyrin domain family member F)
- MCL1 (MCL1 apoptosis regulator, BCL2 family member)
- ATF7 (activating transcription factor 7)
- FTL (ferritin light chain)
- AKAP9 (A-kinase anchoring protein 9)
- MT2A (metallothionein 2A)
- LRBA (LPS responsive beige-like anchor protein)
- HMGA1 (high mobility group AT-hook 1)
- MBD5 (methyl-CpG binding domain protein 5)
- EGFR (epidermal growth factor receptor)
- MRPS6 (mitochondrial ribosomal protein S6)
- CDH2 (cadherin 2)
- PRKCA (protein kinase C alpha)
- NDRG1 (N-myc downstream regulated 1)
- LRMDA (leucine rich melanocyte differentiation associated)
- RPS19 (ribosomal protein S19)
- SIPA1L1 (signal induced proliferation associated 1 like 1)
- PCBP2 (poly(rC) binding protein 2)
- GLCCI1 (glucocorticoid induced 1)
- ADAMTS12 (ADAM metallopeptidase with thrombospondin type 1 motif 12)
- NAV3 (neuron navigator 3)
- DST (dystonin)
- PHF21A (PHD finger protein 21A)
- ETV6 (ETS variant transcription factor 6)
- CD55 (CD55 molecule (Cromer blood group))
- RBMS3 (RNA binding motif single stranded interacting protein 3)
- SEMA3A (semaphorin 3A)
- PRG2 (proteoglycan 2, pro eosinophil major basic protein)
- FBXL13 (F-box and leucine rich repeat protein 13)
- PITPNC1 (phosphatidylinositol transfer protein cytoplasmic 1)
- INPP4B (inositol polyphosphate-4-phosphatase type II B)
- LOC102724023 (glutamine amidotransferase class 1 domain containing 3B)
- ASPH (aspartate beta-hydroxylase)
- B2M (beta-2-microglobulin)
- BPTF (bromodomain PHD finger transcription factor)
- MX2 (MX dynamin like GTPase 2)
- RNF213 (ring finger protein 213)
- KCNQ5 (potassium voltage-gated channel subfamily Q member 5)
- OSMR (oncostatin M receptor)
- MYADM (myeloid associated differentiation marker)
- DDX60L (DExD/H-box 60 like)
- TGFB1 (transforming growth factor beta 1)
- FAM20C (FAM20C golgi associated secretory pathway kinase)
- SUMF1 (sulfatase modifying factor 1)
- RBPJ (recombination signal binding protein for immunoglobulin kappa J region)
- TMSB10 (thymosin beta 10)
- GNGT1 (G protein subunit gamma transducin 1)
- TIMP1 (TIMP metallopeptidase inhibitor 1)
- GREB1L (GREB1 like retinoic acid receptor coactivator)
- RGS17 (regulator of G protein signaling 17)
- APBB2 (amyloid beta precursor protein binding family B member 2)
- ZMYND8 (zinc finger MYND-type containing 8)
- SYAP1 (synapse associated protein 1)
- PARP8 (poly(ADP-ribose) polymerase family member 8)
- ZNF804A (zinc finger protein 804A)
- AADAC (arylacetamide deacetylase)
- FOSB (FosB proto-oncogene, AP-1 transcription factor subunit)
- ABCA6 (ATP binding cassette subfamily A member 6)
- BASP1 (brain abundant membrane attached signal protein 1)
- ATG7 (autophagy related 7)
- ANKRD17 (ankyrin repeat domain 17)
- PTPRB (protein tyrosine phosphatase receptor type B)
